Organism: Homo sapiens
Source: Harmonizome dataset Tahoe Therapeutics Tahoe 100M Perturbation Atlas
Set type: drug perturbation
Association: gene-drug perturbation associations by differential expression of gene following drug perturbation
Measurement: gene expression by RNA-seq

Increased expression (100):
- DCBLD2 (discoidin, CUB and LCCL domain containing 2)
- HSP90AA1 (heat shock protein 90 alpha family class A member 1)
- MT2A (metallothionein 2A)
- HSP90AB1 (heat shock protein 90 alpha family class B member 1)
- LDHA (lactate dehydrogenase A)
- B2M (beta-2-microglobulin)
- SPARC (secreted protein acidic and cysteine rich)
- CD44 (CD44 molecule (IN blood group))
- ANXA2 (annexin A2)
- CALM1 (calmodulin 1)
- STAT1 (signal transducer and activator of transcription 1)
- CSTB (cystatin B)
- CAVIN1 (caveolae associated protein 1)
- LOX (lysyl oxidase)
- SAMD9 (sterile alpha motif domain containing 9)
- ABL2 (ABL proto-oncogene 2, non-receptor tyrosine kinase)
- ARL6IP1 (ARL6 interacting reticulophagy regulator 1)
- ENO1 (enolase 1)
- TOP2A (DNA topoisomerase II alpha)
- SPTBN1 (spectrin beta, non-erythrocytic 1)
- SMC4 (structural maintenance of chromosomes 4)
- DST (dystonin)
- ITGA2 (integrin subunit alpha 2)
- NFE2L1 (NFE2 like bZIP transcription factor 1)
- SH3KBP1 (SH3 domain containing kinase binding protein 1)
- MKI67 (marker of proliferation Ki-67)
- HMGB2 (high mobility group box 2)
- KLF6 (KLF transcription factor 6)
- STC1 (stanniocalcin 1)
- PLOD2 (procollagen-lysine,2-oxoglutarate 5-dioxygenase 2)
- CDC42EP3 (CDC42 effector protein 3)
- SQSTM1 (sequestosome 1)
- RTN4 (reticulon 4)
- CSNK1A1 (casein kinase 1 alpha 1)
- SRRM2 (serine/arginine repetitive matrix 2)
- THBS2 (thrombospondin 2)
- COL3A1 (collagen type III alpha 1 chain)
- ITGB1 (integrin subunit beta 1)
- SEPTIN7 (septin 7)
- TUBB4B (tubulin beta 4B class IVb)
- NAP1L1 (nucleosome assembly protein 1 like 1)
- TPR (translocated promoter region, nuclear basket protein)
- TPM3 (tropomyosin 3)
- PALM2AKAP2 (PALM2 and AKAP2 fusion)
- CALM2 (calmodulin 2)
- GOLGA4 (golgin A4)
- BZW1 (basic leucine zipper and W2 domains 1)
- HDAC9 (histone deacetylase 9)
- APP (amyloid beta precursor protein)
- FNDC3B (fibronectin type III domain containing 3B)
- IQGAP1 (IQ motif containing GTPase activating protein 1)
- YWHAZ (tyrosine 3-monooxygenase/tryptophan 5-monooxygenase activation protein zeta)
- IFI6 (interferon alpha inducible protein 6)
- PRRC2C (proline rich coiled-coil 2C)
- ALCAM (activated leukocyte cell adhesion molecule)
- YWHAE (tyrosine 3-monooxygenase/tryptophan 5-monooxygenase activation protein epsilon)
- IFIT3 (interferon induced protein with tetratricopeptide repeats 3)
- ZC3HAV1 (zinc finger CCCH-type containing, antiviral 1)
- IFITM3 (interferon induced transmembrane protein 3)
- ELL2 (elongation factor for RNA polymerase II 2)
- CEP350 (centrosomal protein 350)
- OGA (O-GlcNAcase)
- RHOBTB3 (Rho related BTB domain containing 3)
- RPS3 (ribosomal protein S3)
- PDIA3 (protein disulfide isomerase family A member 3)
- ANLN (anillin, actin binding protein)
- PLAUR (plasminogen activator, urokinase receptor)
- PSD3 (pleckstrin and Sec7 domain containing 3)
- DIAPH3 (diaphanous related formin 3)
- AFF4 (ALF transcription elongation factor 4)
- SON (SON DNA and RNA binding protein)
- GLIS3 (GLIS family zinc finger 3)
- IFI16 (interferon gamma inducible protein 16)
- NUCKS1 (nuclear casein kinase and cyclin dependent kinase substrate 1)
- PKM (pyruvate kinase M1/2)
- ATP1B1 (ATPase Na+/K+ transporting subunit beta 1)
- BNIP3L (BCL2 interacting protein 3 like)
- CENPF (centromere protein F)
- EIF2AK2 (eukaryotic translation initiation factor 2 alpha kinase 2)
- PRSS23 (serine protease 23)
- RAI14 (retinoic acid induced 14)
- PARP14 (poly(ADP-ribose) polymerase family member 14)
- PPP1R12A (protein phosphatase 1 regulatory subunit 12A)
- ITGA6 (integrin subunit alpha 6)
- ANP32B (acidic nuclear phosphoprotein 32 family member B)
- SET (SET nuclear proto-oncogene)
- MYADM (myeloid associated differentiation marker)
- ATP13A3 (ATPase 13A3)
- PPFIBP1 (PPFIB scaffold protein 1)
- PRPF40A (pre-mRNA processing factor 40A)
- MAP1B (microtubule associated protein 1B)
- MIB1 (MIB E3 ubiquitin protein ligase 1)
- ITSN2 (intersectin 2)
- SRSF11 (serine and arginine rich splicing factor 11)
- KIF5B (kinesin family member 5B)
- ROCK1 (Rho associated coiled-coil containing protein kinase 1)
- TXNRD1 (thioredoxin reductase 1)
- RPS12 (ribosomal protein S12)
- TFPI (tissue factor pathway inhibitor)
- FLNA (filamin A)

Decreased expression (100):
IGFBP3, SERPINE1, ADAMTS6, GAPDH, SUCNR1, S100A10, TMSB10, CDH13, AHNAK, SLC39A11, AKAP12, COL5A1, PLAT, NAV1, P4HB, ABI3BP, CACNA2D3, CD99, CUX1, FN1, MSI2, TPM1, ACTG1, POTEF, AUTS2,
KRT81, DIRAS3, RPS6KA2, COL8A1, DGKG, MARCKS, FLT1, MRPS6, RPL35A, EGFR, KCNQ5, LY6E, KCNMA1, SORBS2, CYTH3, TNS3, INSIG1, UBC, EFNA5, VEGFC, MT1X, PPIB, DKK1, COL5A2, ASTN2,
COL1A1, DLG1, TAPBP, RPS15, PPDPF, INTS6, C12orf75, CCND1, NDRG1, OAZ1, RPL34, DCLK2, RPS19, FBXO11, NCOR2, RPL28, RPS23, PBX3, AFF3, RPS11, VEGFA, TANC2, SEMA5A, IL32, SASH1,
FBXL7, PRKAG2, OBSCN, RHOA, LHFPL2, GNB4, MX2, JAZF1, CHCHD2, ASH1L, N4BP2L2, SAMD9L, SCD, TOX, CD63, RUNX1, HLA-B, BMPR2, XKR6, DIP2C, THY1, GSE1, TNRC18, S100A6, PPARD

Set: Trifluridine_A-172
Trifluridine perturbation in A-172 cell line (Tahoe Therapeutics)
